Organism: Mus musculus
Source: Enrichr library RNAseq Automatic GEO Signatures Mouse
Set type: genes differentially expressed between conditions of a GEO RNA-seq study

Up-regulated or higher (250):
2810459M11Rik, 4921517D22Rik, A630001G21Rik, Abcb1a, Abcb9, Acaa1b, Ccr9, Ackr2, Acoxl, Adcy1, Adora2a, Adss1, Ak7, Aknad1, Aldh3a1, Apobec1, Apol7b, Apol7e, Arhgap20, Arl5c, Art4, Atp6v0c-ps2, Bambi-ps1, BC094916, BC106179, Bcl6,
Ca2, Cacnb3, Calcb, Calhm5, Calhm6, Camk2n1, Ccr2, Ccr5, Cd200r4, Cd24a, Cd72, Cdk5rap3, Ceacam16, Cerk, Ces2d-ps, Cldn10, Clec2i, Col17a1, Col20a1, Colq, Crtam, Ctla2b, Cxcl15, Cxcr5, Cxcr6,
Cxxc5, Ddc, Dnah8, Dnajc28, Dok3, Dse, Dst, Dtx4, Dusp22, Dynlt1b, Dzip1, Edaradd, Eef2k, Enpp5, Eomes, Epcam, Epsti1, Fads3, Fam110c, Fgfr1, Fosb, Fyb1, Gal3st2, Gbp10, Gbp3,
Gbp4, Gbp7, Gbp9, Glo1-ps, Gm10163, Gm11249, Gm19345, Gm28438, Gm3383, Gm3558, Gm3696, Gm3739, Gm4332, Gm6311, Gm7666, Gpr137b, Gpr183, Gsdmd, H2-Eb2, H2-Q10, H2-Q5, H2-Q6, H2-Q7, H3c11, Hdac9,
Hmga1b, Hps1, Ifi206, Ifi213, Ifit1bl1, Ifit1bl2, Ifit3, Ifit3b, Ifngr2, Igsf23, Iigp1, Iigp1c, Il10ra, Il4ra, Insrr, Irf7, Itgb8, Kcnc1, Kcnk10, Kit, Krabd3, Lcn10, Lcn6, Ldlrad4, Lilrb4a,
Lilrb4b, Lipm, Lmna, Lrrk1, Ly6a, Lyn, Lypd6b, Lysmd2, Lztfl1, Map2, Map3k15, Map7, Mcoln2, Mgst2, Mov10, Ms4a4c, Ms4a6d, Msgn1, Myb, Myo1h, Myo5b, Naip5, Naip6, Ncald, Nck2,
Neil1, Neurl3, Nlrp2, Nod1, Nr4a2, Tec, Ntn1, Nyx, Oas1a, Oasl1, Oasl2, Olfml3, Pakap, Parp12, Patj, Pde2a, Pgpep1l, Phf11c, Pik3ip1, Plac8, Plaur, Plekha1, Plin2, Pou2af1, Pou2af3,
Pou6f1, Prf1, Prrt1, Prss33, Prss41, Ptk2, Ptpre, Ptprk, Rab19, Ranbp10, Rapgef3, Rasgef1a, Rasgrf2, Rere, Rgs9, Rims4, Rnf122, Rnps1-ps, RP23-220F20.2, RP23-281F13.1, RP23-9C19.1, Rpl3l, Rps2-ps10, Rps2-ps6, Rtp4,
Runx1, Samd3, Scel, Selenoo, Serpinb6b, Serpinb9, Sesn1, Sft2d2, Sgk1, Spp1, Siah1a, Siglecg, Sipa1l1, Slamf7, Slc14a1, Slc28a2b, Slc6a19, Sox4, Spo11, Spta1, St6galnac3, Syngap1, Syt6, Tdrp, Tecpr1,
Tex2, Tgfbr3, Tm6sf1, Tmem140, Tmem181a, Tmem181b-ps, Tmem8b, Tor3a, Trim30b, Trim5, Trio, Trpm1, Tubb2a, Tubb2b, Txk, Upk1b, Usp18, Vps37b, Wdfy1, Zbtb10, Zeb2, Zfp619, Zfp760, Zhx2

Down-regulated or lower (250):
1500009L16Rik, 1810055G02Rik, AC139131.1, Acsl6, Adamts20, Adap1, Ajuba, Ak4, Akap19, Aldoa, Aldoc, Ankrd37, Antxr1, Anxa2, Anxa6, Apod, Aqp3, Asns, Ass1, Atp2a3, Atp2b4, B4galt5, Baiap3, Bcam, Bcl6b,
Bhlhe40, Bnip3, C1qtnf6, Cbfa2t3, Ccdc141, Ccnd3, Ccne1, Ccne2, Ccng1, Ccr6, Ccser1, Cd80, Cd81, Cd8a, Cep85, Cfap91, Chd9, Ckb, Cldnd1, Coro2a, Cpox, Crip2, Crmp1, Crybg2, Crybg3,
Cth, Ctla4, Cyp2s1, D630039A03Rik, D630045J12Rik, Dclk1, Dclk2, Ddi2, Ddias, Ddit4, Ddn, Dennd2c, Dna2, Dusp14, Dyrk3, Egln3, Eif4enif1, Ell2, Enam, Eno1, Erg, Ezh2, F2rl3, Fam185a, Fam20a,
Filip1l, Fkbp5, Foxp4, Fut4, G6pdx, Galnt3, Gcat, Gcnt4, Gja1, Glis2, Gm13192, Gm29013, Gna15, Gpr15, Gpr162, Gpr25, Gpr55, Grhpr, Gtf2ird1, Gucy1a1, Gzmb, H1f0, H2bc11, H4c9, Hemgn,
Hic1, Hip1, Hk2, Hnrnpll, Hopx, Ica1l, Igfbp7, Ighj1, Il18, Il2rb, Il6ra, Il7r, Inava, Irf4, Itgb1, Itpka, Jaml, Kctd17, Kremen2, Lag3, Lair1, Lamc1, Lgals3, Lhx2, Lif,
Lrp8, Lsp1, Maoa, Marcksl1, Me3, Mgarp, Miga1, Mpc1, Mpp2, Mpzl2, Mrc2, Msmo1, mt-Nd3, Mycn, Ndrg1, Ndrg2, Niban2, Npas2, Npas4, Npffr1, Nqo1, Nrn1, Nt5dc2, Nxpe3, Osbpl3,
P4ha1, Paqr4, Parm1, Pdzd7, Perp, Pex11a, Pfkl, Pfkp, Pgam1, Ggt1, Pgk1, Pgk1-rs7, Pik3c2b, Plod2, Plpp2, Pls1, Plxnc1, Pmaip1, Podnl1, Ppp1r1b, Ppp1r3g, Prdm16, Prdm5, Prkca, Prmt2ip,
Prr5, Prss16, Ptgir, Ptpn13, Rap1gap2, Rarg, Rasa4, Rasgrp2, Rasgrp4, Rbpj, Rgs11, Riox2, Rorc, Rragd, Rtkn2, Rxra, S100a6, Samtor, Scd1, Sema6d, Septin8, Shcbp1, Slc16a3, Slc19a2, Slc22a15,
Slc25a23, Slc2a1, Slco4a1, Sms-ps, Smyd1, Sntb2, Socs2, Sowahc, St14, St6galnac6, Stc2, Stk39, Stx11, Sulf2, Susd3, Syngr3, Tacc2, Tbx21, Tg, Tle1, Tmem154, Tmem221, Tnfsf4, Tpi1, Traf4,
Trib2, Trp53i11, Trpa1, Trpm4, Tspan2, Tubb3, Tubb6, Unc13a, Unc5b, Vcl, Vegfa, Vim, Vipr2, Wdr54, Wnt10a, Wnt10b, Zan, Zbtb12, Zbtb32, Zbtb7b, Zdhhc2, Zfp280b, Zfp318, Zfp365, Zmiz1

Gene set: Irf4 Il-2 Family Cytokines GSE101510 1
Study: GSE101510
